Organism: Homo sapiens
Source: Enrichr library LINCS L1000 Chem Pert
Set type: genes differentially expressed after treatment with a drug or compound
Resource: https://clue.io/

Up-regulated or higher (128):
ACP1, ACTG1, ADCY2, ADCYAP1, AGRN, AKR1B1, AKR1C2, ALMS1, AMDHD2, AMZ2, ANGPT2, ANKRA2, ANP32A, APEH, APOBEC3A, APOBEC3B, APOE, ARHGAP12, ARHGEF3, ARID5A, ASRGL1, ATP6V0E1, ATP6V1C1, BCR, BIRC3,
BTF3P11, BUB1, C11ORF48, C2CD5, CACNA2D2, CACNG5, CAV2, CAV3, CCL25, CCR3, CCR9, CDC40, CDH15, CDH3, CDHR1, CDKN3, CEP76, CFH, CFLAR, CHRNA9, COL1A1, COPS7A, CPD, CRCP, CROCC,
CYP1A2, DCAF10, DCTD, DENND2D, DGAT1, DLEC1, DMP1, DNAH9, DNMT3L, DOCK6, DPM2, DRD2, DTX3, EDEM3, EI24, ELAVL1, EOLA1, EPOR, ERLIN1, ESR2, EZH1, FAM149B1, FBN1, FERRY3, GPHN,
GRID2, GTSE1, HEBP1, HEMK1, HFE, HIGD2A, HLF, HMX1, HNRNPAB, HNRNPH2, HSD17B11, INVS, ITGA10, ITGA8, JPT2, JUN, KCNMA1, MAIP1, MNAT1, MPC2, MPIG6B, PAPOLB, PAX4, PHKB, PKP3,
PLXNA1, PMM2, POLE2, POLR1HASP, PPARG, PRKAG2, PTK2B, RFPL2, RNF34, RPA2, RRP8, SDHAF3, SH3BP5, STXBP2, SYK, SYNGR3, TAF6, TAX1BP1, THAP11, TKFC, TRIM13, VWA7, ZNF287, ZNF329, ZNF839,
ZNF84, ZNRF4, ZP2

Down-regulated or lower (224):
DFFB, ALOX12B, CASP7, GMIP, AKTIP, AMBRA1, CDC42EP3, ARL6IP4, HROB, ADCY1, BICC1, ADAR, CSGALNACT2, PIP4K2B, ASTN1, CCDC81, TRAPPC6A, DYNC1H1, DEGS1, PPP1R13B, H2AC8, COL16A1, PTPN21, CES3, CLTCL1,
ANKRD12, URI1, PIGF, RPN1, DBN1, BACH1, BCL2, GINS3, ABCC8, RPL39L, ACOT13, SATB1, CDK16, CNOT4, DCAKD, SPAG7, FLJ42627, ANXA5, FLAD1, HPCA, CLEC5A, AURKA, ALPL, LRRC41, GDF2,
FGFR2, CIAO3, FERMT2, MYDGF, ACADL, DUSP7, H2AC4, STAT5B, COX6A1, ADGRE3, TRAM2, AP4S1, AKT1, EIF4EBP1, C7, ALAD, IL27RA, CALR, APRT, AEBP1, PDIA6, CREBBP, OXCT1, ARL2, CDH18,
ADGRA2, ANKRD2, CR2, DAXX, ELMO1, FOLH1, FUT2, COL4A6, PNMT, FRAT2, GPX7, BCL6, PAFAH1B1, CLEC7A, CMAS, DNAAF1, AHCYL2, ACTA1, RNF128, CACNG1, ANKHD1, SACK1E, IGFBP1, FRAT1, ADAM3A,
CXCL1, EGFR, GPM6A, TIMM17B, ITIH4, DDOST, ADCK2, B3GNT3, ARL1, MTNR1B, CHST3, CYP2C9, ARHGAP26, ELOVL5, ARFGEF2, GK, ZC2HC1C, H2BC5, CDHR5, GML, BRAP, PRKACA, TGFBR2, GMPR2, ACTR5,
DOT1L, CAPRIN1, LAMA3, NFX1, GABRG2, HNRNPC, CD47, ADAMTS9, DPY19L2P2, COPB2, EED, CDC16, BMAL1, CENPN, ATP6V1D, PTK2, ETF1, IARS2, POP4, GUCY1A2, CLINT1, FUBP1, APP, GLRX, ATP6AP2,
RAB31, IKBKE, GNB3, AMH, DDAH1, APAF1, ATP6V0A1, ADGRB3, CDKN2D, ATXN2, GABBR1, CD58, APPBP2, COL2A1, ACTB, GTPBP4, TIMM10B, PPWD1, ARSB, LHCGR, APOA1, BCAR3, CD164, FGFR1, GNA11,
ARMC8, ARAP3, CRISP3, NR3C1, ALOX12, H2AC6, PPY, HOXC4, CHRNA4, IGFBP2, ASNS, ATP8B4, ANAPC5, SMIM2, LSR, KIFBP, AMD1, PTPRC, ALOX5, CACNG2, GTF2E2, MACF1, GFI1B, ASCL1, IGF1R,
GAS7, ART3, FBXW4P1, CETP, IL1B, MRM2, KIR2DS5, ATP5MJ, GFAP, CDKL5, AGGF1, ADAM5, IQGAP1, ABCC6, CAPNS1, XBP1, CLTC, EIF5A, COX5B, HIVEP2, PAFAH1B3, YKT6, FXYD3, CRK

Set: CPC006 HCC515 24H-dg-041-40.0
